Organism: Homo sapiens
Source: Enrichr library LINCS L1000 Chem Pert
Set type: genes differentially expressed after treatment with a drug or compound
Resource: https://clue.io/

Up-regulated or higher (37):
DNAI2, ARHGAP28, CDC20, DNASE1L1, ATF2, FAM184A, CASKIN2, CHRDL1, CACYBP, DLGAP4, CDC14B, H2BC8, CDC40, CLPX, ADH5, NOTCH1, DSP, CRBN, PTGER4, CA12, TMEM230, ARAP2, CCHCR1, RFX1, ELK4,
BHLHE40, NAXD, OGT, CD63, DSG2, APMAP, HLA-DRA, FZD1, C1orf54, CBFA2T2, BATF, ENPP1

Down-regulated or lower (15):
ATP8B4, BMAL1, BTF3P11, CACNA1I, CALM1, CASC3, COPS7B, DHDDS, DSN1, ICAM3, INPP1, MTCL1, PTMA, TG, TIMM9

Gene list: CPC009 MCF7 6H-BRD-K94390040-10.0
